# SLK knockdown 96h HT29

Organism: Homo sapiens
Source: Enrichr library L1000 Kinase and GPCR Perturbations
Set type: genes differentially expressed after knockdown, knockout, mutation or overexpression of the named gene
Resource: https://clue.io/

Up-regulated or higher (300):
AAGAB, AAK1, ABCA2, ABCB8, ABHD6, ABL2, ACOT11, ACOX3, ACVR1B, ADRB3, ALK, ALKBH4, ALX1, ANK2, ANKRD26, ANKRD34C, APBA3, APBB1, ARK2N, ARMH3, ASIC3, ATG4B, ATXN3, BICRA, BTBD18,
CACNG5, CADM4, CADPS, CARD14, CASP9, CASR, CCL2, CDK20, CDK7, CELF3, CEP164, CFAP410, CFAP74, CHPF2, CLBA1, CNNM2, CPLANE1, CPVL, CRHR1, CRYGB, CSH1, CSH2, CSHL1, CYLC1, CYLD,
CYP19A1, DCAF4, DCAF8, DCTN1, DESI1, DIO3, DISC1, DLGAP2, DMC1, DMPK, DNAAF1, DNAH2, DNAJC15, DNM1, DNM2, DPH2, DVL2, DVL3, DYRK1A, DYRK1B, EDN2, EEF1A1, ELL, EN2, EPS15L1,
ERC2-IT1, ERCC2, EYA3, FAM3A, FBXO46, FCGR1A, FLJ20712, FLRT1, FOXD2, FSHB, FTSJ3, FZR1, GABARAPL3, GADD45GIP1, GBF1, GCM1, GFM1, GH1, GH2, GHRHR, GML, GPATCH4, GPS2, GPX5, GTF2F1,
GTPBP1, H2BC13, H2BC21, HDAC2, HECTD3, HIF1AN, HNRNPUL1, HOXC13, HOXD11, HOXD9, HR, HSD17B10, ICMT, IGSF9B, IHH, IL21, ING2, INHA, IRF3, IRGQ, IRS4, ISG20L2, KATNIP, KCNA10, KCNC2,
KCNIP2, KCNJ5, KCTD2, KHSRP, KIF24, KLHL18, KLHL21, KPTN, KRT33B, KRT75, KRTAP2-4, KRTAP5-9, LCOR, LDLR, LHB, LINC01565, LOC729164, LOC92249, LSM14A, LSS, MAGEC2, MAPK4, MBTPS1, MC3R, MCOLN1,
MED12, MED8, MGC2889, MINK1, MMP24, MON1B, MRPS12, MTF1, MTNR1B, MTRF1L, MUC1, MVD, MYBBP1A, MYCNOS, MYO15A, MYO7A, NACA, NASP, NCLN, NCOR2, NECTIN2, NFKB2, NFRKB, NPHP4, NR5A1,
NRBP1, NRXN1, NSD3, NUDC, NUDT7, ONECUT1, OR11A1, OR3A3, OR6A2, OR7A17, OXSR1, P2RX2, PAK4, PCDHGA9, PCDHGC3, PDCD11, PDIA2, PDX1, PFKFB2, PGS1, PIK3C3, PIK3R4, PIK3R5, PIP5K1C, PKDREJ,
PLA2G3, PLEKHM2, PLOD3, PNKP, POFUT2, POU1F1, POU3F1, PPIEL, PPP4R4, PPRC1, PSG1, PTCH2, QTMAN, RAVER2, RDH8, RNF40, RPAIN, RPGR, RPL13A, RPL19, RPL39, RPS20, RPS23, RPS24, RPS6,
RRP12, SAA3P, SART1, SCAMP3, SCARB1, SDC1, SENP3, SERPINB13, SIGLEC8, SIRT4, SLC19A4P, SLC22A17, SLC2A4, SLC38A12, SLC49A3, SLC66A3, SLC68A1, SMARCD1, SMG6, SPATA2, SRF, ST3GAL5, STRN4, STX11, SUZ12,
SYMPK, SYNGR1, SZT2, TACR1, TAOK2, TAS2R7, TAT, TBC1D17, TBKBP1, TBX1, TBX19, TCF20, TCF25, TDRKH, TMEM8B, TNFRSF13B, TOP3A, TP53AIP1, TPT1, TRAF2, TRAP1, TRIM62, TRPC2, TTLL5, TUBG2,
TULP4, TXNL4B, U2AF2, UBAP2L, ULBP1, ULK4, USP19, UTP18, VAC14, WNT2B, XRCC1, YIF1B, YIPF2, YJU2, ZBTB44, ZER1, ZNF3, ZNF446, ZNF473, ZNF574, ZNF668, ZNF764, ZNF787, ZNF79, ZZEF1

Down-regulated or lower (300):
IZUMO4, RPGRIP1, ELP4, HERC4, RPL23A, PRDM9, H4C6, CTDSPL, KIR2DL1, CT62, TUBB1, CPLX2, CLTC, TBL1Y, RPL27, ADAM3A, YY2, RPS2P45, ENOPH1, TULP2, GK2, ABCD2, TMC7, CAT, CYLC2,
CRHR2, GLP2R, USP49, JPH2, CHTOP, KCNB2, SPACA1, EFCAB6, PAX3, ZNF41, FNDC11, CHML, BTC, ARR3, HOXA5, TEX15, UBA6, H2BC15, UQCC1, PSPN, APAF1, PRDX2, MEX3D, ELOVL6, GJA9,
CBLIF, CNGB3, SHCBP1L, IRGC, PURG, B3GALT1, LYZL6, LOC145678, FAM120C, TLX2, EHHADH, TNKS, RPS10, CATSPERB, TAS2R4, PPP1R2C, CBX2, TMEM248, S100A6, TNFRSF21, CLOCK, CACNA1F, PIGC, HNRNPD, SPATA1,
KCNH1, ADAM18, CDKL5, SLC17A1, AMELY, VSX1, NEMP1, VPS53, GFRA2, SSTR5, PGRMC1, CDY1, LRIT1, MTOR, IARS2, PHAF1, PKD2L2, GPR75, DNAJA3, ARHGAP24, EXOG, AGRP, INSL6, UGGT2, SYCP1,
XYLB, PCDHGB6, RNF14, LOC100507164, LOC100130741, CAMK4, PACC1, ZNF197, SLC22A2, LDHAL6B, DOCK10, PPARA, PLSCR2, BUB1, EIF1, THPO, RAB3GAP2, PHF2, ZSCAN12, PLCL2, EFCAB11, RECK, ZNF614, RIF1, TAPT1,
TNNI3K, ALDH1L1, PHGDH, SLC25A30, SH2D3C, SSX7, KIR3DX1, FAABTP, VAPB, SSH1, CAST, TECTA, TEX13A, PRPS1L1, DNAJA4, RGS6, VPS28, CLDN16, ZBTB7C, JPT2, USP34, SEC14L4, AGFG2, SOX14, GP6,
EDEM3, NR2F6, GAPDHS, XRCC4, SLC9A2, ABCC9, RPS4X, LSM5, ZC3H7B, FSTL4, MRPL19, ZNF253, LILRA5, DGKE, PHEX, CYP2A7P1, PRKACG, SBSPON, SORT1, MTMR8, CSE1L, OAZ1, ZMYM4, OCLM, GSG1,
PRM1, TNP2, FLJ11292, PREX2, ZPR1P1, TMEM238L, BMP2K, MDM2, NUP205, NUP54, GEMIN7, USP22, ANKS1B, CFAP70, ABCB6, TMT1A, RHEB, ZP2, OTUD7B, C2CD5, PPP2R5C, CDK13, H2BC3, LY6G6E, LFNG,
GCNT2, MKRN7P, FNDC8, RPL9, ABI2, SETX, H6PD, RPLP1, ADRA1A, SPATA31C2, RPA1, BID, GOLGA6A, HECW1, RPS19, GNL3L, PTPRB, YWHAH-AS1, ZNF471, TFDP1, AMELX, PGK2, ADAMTS7, IL9R, RAP1GAP,
LINC00837, SMC4, GYPE, FH, SUMO2, S100A5, MAGIX, KIR2DL3, BTG4, TNP1, ELP6, ZCCHC4, IGLV6-57, PRDX6, LPAL2, DHRS7, KLHL23, CCT8L2, ZFP2, DDR1-DT, POT1, PIWIL1, CRYZL1, CHMP4A, FAM20B,
AKAP4, TAF5L, SMG7-AS1, MPC2, GDNF, LOC100131298, TSSK2, HJURP, NDUFA5, OR10J1, RPL35A, TEP1, LUC7L2, NEUROD4, PLCH1, NDUFAF5, FAM224A, MAPK1, API5, LOC400084, MAPK11, AKAP5, H4C13, POU3F4, PRKAA2,
MYO10, RBMXL2, KRT8, E2F1, SERPINA10, GTF2E2, GRIN2B, UBQLN3, FBXO24, SACM1L, RNGTT, PIK3R3, ADCY10, GTF2A1, MON2, CDC73, IGHG1, GNAS, RFC1, LOC100131510, MMP20, NACA2, RPL30, FOXL1, CCDC70
